Gene list: SCG2
Species: Homo sapiens
Database: Harmonizome dataset CM4AI KOLF21J CRISPRi Gene Perturbation Atlas
Description: secretogranin II. The protein encoded by this gene is a member of the chromogranin/secretogranin family of neuroendocrine secretory proteins. Studies in rodents suggest that the full-length protein, secretogranin II, is involved in the packaging or sorting of peptide hormones and neuropeptides into secretory vesicles. The full-length protein is cleaved to produce the active peptide secretoneurin, which exerts chemotaxic effects on specific cell types, and EM66, whose function is unknown. [provided by RefSeq, Jul 2008] (NCBI Entrez Gene Database, 7857)
Set type: gene perturbation
Association: gene-gene perturbation associations by differential expression of gene A following perturbation of gene B
Measurement: gene expression by RNA-seq

Increased expression (204):
ZACN, CASP6, DDN, NOD2, OR10A2, LRRC14B, MLST8, XCL1, MUSK, GABRA6, UNC13C, TM4SF5, NYAP2, SLC6A2, VWA5B2, SERPINA10, HEATR9, BTK, TRIM15, MAGEA1, HGF, SSTR5, TNFSF10, PECAM1, BFSP2,
GRIN2C, PRDM16, TSHZ1, MRC1, CLCN1, NMUR1, ABCA4, TMEM132C, NPIPA8, GNG13, ANKRD34A, UBE2U, PTGER2, TMEM217, LCN12, G6PD, PSCA, MAGED2, MLNR, SPAG8, SPMIP11, UNC93A, HTRA4, KRT86, JADE3,
TBC1D3B, OR6F1, PAPOLB, NHLH1, DOK7, STING1, NSG2, SPATA31H1, STRIT1, PPIAP39, CIMIP3, SMIM35, LY6L, CHCT1, TERB1, SEM1, LTK, ACE2, GDF9, NXPE1, MAP1LC3C, RHOXF2, CATSPERT, FABP9, PLVAP,
PIGZ, GJA9, HLF, OR7C1, MAL, HAL, C7, CNTFR, CCR4, C1QTNF8, GLP2R, TPTE, ADGRG1, TLR2, HMGCLL1, DUSP26, RNASE10, WFDC1, CALHM2, CPA4, CPA2, PAGE1, PCDHGA4, COX7B2, VWA3B,
RTBDN, CXCR5, NPIPB15, IGFBP3, F10, RNF112, SLC14A1, OR56A4, CST2, GPR12, SYNE1, PCDH12, CYP26B1, THBD, EAF2, SPATA16, CASQ2, GBX1, C10orf105, LRRN4, ZNF831, EVI2A, SLC36A2, DEFB135, NYX,
ZCCHC12, CAMLG, ITGA11, MORN5, PRSS38, NT5C1A, SLC38A8, DHX29, CFAP126, ITGAM, KIAA1755, CIB3, C10orf90, CHRDL2, LYZL1, TGM6, TAS2R46, MMP10, MMP19, TMEM215, LOXL4, ICAM2, OR6B1, GPT, SMCO3,
CCDC87, MIXL1, ALDH8A1, GRAPL, TCF21, ZNF474, DNAJC22, SCN3A, CYP2J2, WDFY4, LAMP3, PRRX1, PLA2G4E, PHOSPHO1, GALNT10, GPER1, CACNB1, RASL11B, CDCA3, TMEM253, HSD11B1, SPOCD1, RAE1, PEX1, CHUK,
MOB3C, TNFRSF19, EPS8L2, PLPP1, AQP4, SHC1, CUL7, WDR24, RAC1, TXNDC15, DZANK1, ANXA2, EEIG1, KCNJ3, RAPGEFL1, BID, GALNT12, TBC1D8B, ZNF839, WDR33, TP53I3, ZCCHC4, UXT, ASNS, GTF2IRD2,
SLC35F2, CENPK, PET100, CACNB3

Decreased expression (94):
- XKR3 (XK related 3)
- CRACDL (CRACD like)
- PLPP4 (phospholipid phosphatase 4)
- ATG4A (autophagy related 4A cysteine peptidase)
- TP53TG5 (TP53 target 5)
- SPACDR (sperm acrosome developmental regulator)
- JHY (junctional cadherin complex regulator)
- GRM6 (glutamate metabotropic receptor 6)
- OR52A1 (olfactory receptor family 52 subfamily A member 1)
- H4C13 (H4 clustered histone 13)
- MAFA (MAF bZIP transcription factor A)
- CFAP299 (cilia and flagella associated protein 299)
- VWC2L (von Willebrand factor C domain containing 2 like)
- CCN3 (cellular communication network factor 3)
- ZNF45 (zinc finger protein 45)
- CCDC68 (coiled-coil domain containing 68)
- ARMC12 (armadillo repeat containing 12)
- MYOT (myotilin)
- SCRT2 (scratch family transcriptional repressor 2)
- CD48 (CD48 molecule)
- FAM78A (family with sequence similarity 78 member A)
- SVEP1 (sushi, von Willebrand factor type A, EGF and pentraxin domain containing 1)
- ACSL5 (acyl-CoA synthetase long chain family member 5)
- FOXL2 (forkhead box L2)
- SLC5A4 (solute carrier family 5 member 4)
- LRRTM2 (leucine rich repeat transmembrane neuronal 2)
- AANAT (aralkylamine N-acetyltransferase)
- RAB36 (RAB36, member RAS oncogene family)
- TMEM213 (transmembrane protein 213)
- SMIM31 (small integral membrane protein 31)
- ARHGAP40 (Rho GTPase activating protein 40)
- ENOX1 (ecto-NOX disulfide-thiol exchanger 1)
- SLCO2A1 (solute carrier organic anion transporter family member 2A1)
- CRYBB3 (crystallin beta B3)
- HOGA1 (4-hydroxy-2-oxoglutarate aldolase 1)
- FAM163B (family with sequence similarity 163 member B)
- PAGE4 (PAGE family member 4)
- RAD51AP2 (RAD51 associated protein 2)
- IGSF6 (immunoglobulin superfamily member 6)
- LINC02560 (long independently transcribed non-coding RNA 2560)
- PFN4 (profilin family member 4)
- TNN (tenascin N)
- ALOX15B (arachidonate 15-lipoxygenase type B)
- LRRC32 (leucine rich repeat containing 32)
- TCEANC (transcription elongation factor A N-terminal and central domain containing)
- SRRM5 (serine/arginine repetitive matrix 5)
- EIF4ENIF1 (eukaryotic translation initiation factor 4E nuclear import factor 1)
- RAB3IL1 (RAB3A interacting protein like 1)
- WDR88 (WD repeat domain 88)
- LSM14A (LSM14A mRNA processing body assembly factor)
- IFT70B (intraflagellar transport 70B)
- SMTN (smoothelin)
- RHBG (Rh family B glycoprotein)
- PGAP4 (post-GPI attachment to proteins GalNAc transferase 4)
- TIPE3 (TNF alpha induced protein 8 like 3)
- ATP8A2 (ATPase phospholipid transporting 8A2)
- ZNF451 (zinc finger protein 451)
- FAM120AOS (family with sequence similarity 120 member A opposite strand)
- FREM3 (FRAS1 related extracellular matrix 3)
- CACNA1I (calcium voltage-gated channel subunit alpha1 I)
- COL27A1 (collagen type XXVII alpha 1 chain)
- SPTY2D1 (SPT2 chromatin protein domain containing 1)
- CAMKMT (calmodulin-lysine N-methyltransferase)
- HDDC2 (HD domain containing 2)
- NUDT11 (nudix hydrolase 11)
- KIF1C (kinesin family member 1C)
- RIC8A (RIC8 guanine nucleotide exchange factor A)
- SEZ6L2 (seizure related 6 homolog like 2)
- PHYH (phytanoyl-CoA 2-hydroxylase)
- SPICP3 (Spi-C transcription factor pseudogene 3)
- IPO5 (importin 5)
- UVRAG (UV radiation resistance associated)
- NIN (ninein)
- CPSF3 (cleavage and polyadenylation specific factor 3)
- HNRNPLL (heterogeneous nuclear ribonucleoprotein L like)
- CHIC1 (cysteine rich hydrophobic domain 1)
- SEPTIN4 (septin 4)
- ZGRF1 (zinc finger GRF-type containing 1)
- MCMDC2 (minichromosome maintenance domain containing 2)
- BBS10 (Bardet-Biedl syndrome 10)
- NDUFB4 (NADH:ubiquinone oxidoreductase subunit B4)
- COL1A1 (collagen type I alpha 1 chain)
- KIF2A (kinesin family member 2A)
- MED1 (mediator complex subunit 1)
- AURKC (aurora kinase C)
- CSE1L (chromosome segregation 1 like)
- HNRNPA3 (heterogeneous nuclear ribonucleoprotein A3)
- NLRX1 (NLR family member X1)
- KIAA0930 (KIAA0930)
- PIGT (phosphatidylinositol glycan anchor biosynthesis class T)
- TMTC3 (transmembrane O-mannosyltransferase targeting cadherins 3)
- GSTO2 (glutathione S-transferase omega 2)
- OTUD6B (OTU deubiquitinase 6B)
- RCN1 (reticulocalbin 1)
